# LJP007 PC3 24H-PD-0325901-10

Organism: Homo sapiens
Source: Enrichr library LINCS L1000 Chem Pert
Set type: genes differentially expressed after treatment with a drug or compound
Resource: https://clue.io/

Up-regulated or higher (68):
ALDH3A2, ATP11B, ATP6V0E2, CARMIL1, CD2, CEACAM7, CFI, CHST2, CLU, COL9A3, CSTA, CX3CR1, CXADR, CXCL10, CXCL14, CYP2B7P, DAXX, DEPP1, FCER1A, FGFR3, GBP1, GEM, GPATCH8, GSTT1, HSPA2,
ID2, IGFBP2, IMPA2, KLF4, KLHL21, KRT14, KRT15, KRT16, KRT17, KRT6A, KRT6B, LAMP3, LCP2, MET, MPZL2, OGFOD3, PDLIM4, PI3, PPL, PTGDS, PTGER4, RARRES1, RNASE4, S100A2, SEL1L3,
SELENBP1, SELENOP, SERPINA3, SERPINB13, SERPINB3, SERPINB4, SLC44A4, SLPI, SPRR1A, SPRR1B, ST6GAL1, TMEM176B, TNC, TNFSF10, TRAC, TRD, WFDC2, XIST

Down-regulated or lower (37):
- PPP3CA (protein phosphatase 3 catalytic subunit alpha)
- KRT8 (keratin 8)
- DKK3 (dickkopf Wnt signaling pathway inhibitor 3)
- PAN2 (poly(A) specific ribonuclease subunit PAN2)
- ISG15 (ISG15 ubiquitin like modifier)
- VPS28 (VPS28 subunit of ESCRT-I)
- SERPINE1 (serpin family E member 1)
- ANXA4 (annexin A4)
- ANXA6 (annexin A6)
- EEF1A2 (eukaryotic translation elongation factor 1 alpha 2)
- REEP5 (receptor accessory protein 5)
- AKAP12 (A-kinase anchoring protein 12)
- MYO5C (myosin VC)
- EEF1D (eukaryotic translation elongation factor 1 delta)
- ARHGAP29 (Rho GTPase activating protein 29)
- THBS1 (thrombospondin 1)
- COL10A1 (collagen type X alpha 1 chain)
- CAV1 (caveolin 1)
- LAMP1 (lysosome associated membrane protein 1)
- EPAS1 (endothelial PAS domain protein 1)
- MYBL1 (MYB proto-oncogene like 1)
- KRT19 (keratin 19)
- GLIPR1 (GLI pathogenesis related 1)
- MOK (MOK protein kinase)
- GPM6A (glycoprotein M6A)
- RPL31 (ribosomal protein L31)
- PDIA3 (protein disulfide isomerase family A member 3)
- EPCAM (epithelial cell adhesion molecule)
- CCNE2 (cyclin E2)
- CCND2 (cyclin D2)
- IFI6 (interferon alpha inducible protein 6)
- CCND1 (cyclin D1)
- CIRBP (cold inducible RNA binding protein)
- PEG3 (paternally expressed 3)
- PDGFC (platelet derived growth factor C)
- ASCL1 (achaete-scute family bHLH transcription factor 1)
- G0S2 (G0/G1 switch 2)
